Set: CPC006 HCC515 6H-BRD-K56343971-10.0
Species: Homo sapiens
Database: Enrichr library LINCS L1000 Chem Pert
Set type: genes differentially expressed after treatment with a drug or compound
Resource: https://clue.io/

Up-regulated or higher (72):
- ADCY2 (adenylate cyclase 2)
- ADH5 (alcohol dehydrogenase 5 (class III), chi polypeptide)
- AGXT (alanine--glyoxylate aminotransferase)
- ALDOB (aldolase, fructose-bisphosphate B)
- ANP32A (acidic nuclear phosphoprotein 32 family member A)
- APEH (acylaminoacyl-peptide hydrolase)
- APMAP (adipocyte plasma membrane associated protein)
- ARID5A (AT-rich interaction domain 5A)
- ASMT (acetylserotonin O-methyltransferase)
- ASRGL1 (asparaginase and isoaspartyl peptidase 1)
- ASS1 (argininosuccinate synthase 1)
- ATF4 (activating transcription factor 4)
- ATP9A (ATPase phospholipid transporting 9A)
- BMP3 (bone morphogenetic protein 3)
- BTF3P11 (basic transcription factor 3 pseudogene 11)
- C2CD5 (C2 calcium dependent domain containing 5)
- C5 (complement C5)
- CAPN10 (calpain 10)
- CCL18 (C-C motif chemokine ligand 18)
- CCL25 (C-C motif chemokine ligand 25)
- CD7 (CD7 molecule)
- CDH3 (cadherin 3)
- CDHR1 (cadherin related family member 1)
- CEP76 (centrosomal protein 76)
- COL8A2 (collagen type VIII alpha 2 chain)
- CPA4 (carboxypeptidase A4)
- CPNE6 (copine 6)
- CYP2W1 (cytochrome P450 family 2 subfamily W member 1)
- DCAF10 (DDB1 and CUL4 associated factor 10)
- DCTN5 (dynactin subunit 5)
- DNAH9 (dynein axonemal heavy chain 9)
- DRD2 (dopamine receptor D2)
- DYNC2LI1 (dynein cytoplasmic 2 light intermediate chain 1)
- EHD2 (EH domain containing 2)
- EPOR (erythropoietin receptor)
- ERAP1 (endoplasmic reticulum aminopeptidase 1)
- ERLIN1 (ER lipid raft associated 1)
- ETAA1 (ETAA1 activator of ATR kinase)
- FAM13B (family with sequence similarity 13 member B)
- FAM234B (family with sequence similarity 234 member B)
- FBXO9 (F-box protein 9)
- GATA3 (GATA binding protein 3)
- GNRHR (gonadotropin releasing hormone receptor)
- GPD2 (glycerol-3-phosphate dehydrogenase 2)
- GREM2 (gremlin 2, DAN family BMP antagonist)
- GRID2 (glutamate ionotropic receptor delta type subunit 2)
- JUN (Jun proto-oncogene, AP-1 transcription factor subunit)
- MAIP1 (matrix AAA peptidase interacting protein 1)
- MAP1A (microtubule associated protein 1A)
- MNAT1 (MNAT1 component of CDK activating kinase)
- MVB12B (multivesicular body subunit 12B)
- NRF1 (nuclear respiratory factor 1)
- NRSN2 (neurensin 2)
- NSUN5 (NOP2/Sun RNA methyltransferase 5)
- NUDT21 (nudix hydrolase 21)
- PHKB (phosphorylase kinase regulatory subunit beta)
- PLXDC1 (plexin domain containing 1)
- PLXNA1 (plexin A1)
- PPARG (peroxisome proliferator activated receptor gamma)
- RBM15B (RNA binding motif protein 15B)
- REX1BD (required for excision 1-B domain containing)
- RRP8 (ribosomal RNA processing 8)
- SLC27A3 (solute carrier family 27 member 3)
- SNCA (synuclein alpha)
- TCERG1 (transcription elongation regulator 1)
- TMEM230 (transmembrane protein 230)
- TRIM13 (tripartite motif containing 13)
- UBQLN2 (ubiquilin 2)
- XPNPEP1 (X-prolyl aminopeptidase 1)
- ZWILCH (zwilch kinetochore protein)
- ZWINT (ZW10 interacting kinetochore protein)
- ZXDC (ZXD family zinc finger C)

Down-regulated or lower (54):
- ACO2 (aconitase 2)
- ACRV1 (acrosomal vesicle protein 1)
- AGO2 (argonaute RISC catalytic component 2)
- AHNAK (AHNAK nucleoprotein)
- AOX1 (aldehyde oxidase 1)
- AP1M2 (adaptor related protein complex 1 subunit mu 2)
- ASGR1 (asialoglycoprotein receptor 1)
- ATP8B2 (ATPase phospholipid transporting 8B2)
- BMAL1 (basic helix-loop-helix ARNT like 1)
- BRD3OS (BRD3 opposite strand)
- BSPRY (B-box and SPRY domain containing)
- CAPRIN1 (cell cycle associated protein 1)
- CAPZA2 (capping actin protein of muscle Z-line subunit alpha 2)
- CENPC (centromere protein C)
- CLEC16A (C-type lectin domain containing 16A)
- CMAS (cytidine monophosphate N-acetylneuraminic acid synthetase)
- CUL4B (cullin 4B)
- DBI (diazepam binding inhibitor, acyl-CoA binding protein)
- DEXI (Dexi homolog)
- DMAC2 (distal membrane arm assembly component 2)
- DNAH6 (dynein axonemal heavy chain 6)
- DTNA (dystrobrevin alpha)
- EED (embryonic ectoderm development)
- EML3 (EMAP like 3)
- FASTKD5 (FASTK mitochondrial RNA regulator 5)
- GALNT10 (polypeptide N-acetylgalactosaminyltransferase 10)
- GTF2H2B (general transcription factor IIH subunit 2B (pseudogene))
- HAVCR1 (hepatitis A virus cellular receptor 1)
- HEBP1 (heme binding protein 1)
- HFE (homeostatic iron regulator)
- HLF (HLF transcription factor, PAR bZIP family member)
- HLTF (helicase like transcription factor)
- HSPH1 (heat shock protein family H (Hsp110) member 1)
- IDUA (alpha-L-iduronidase)
- IGHM (immunoglobulin heavy constant mu)
- IL17RC (interleukin 17 receptor C)
- INF2 (inverted formin 2)
- IVD (isovaleryl-CoA dehydrogenase)
- KLHL21 (kelch like family member 21)
- MELK (maternal embryonic leucine zipper kinase)
- NR0B1 (nuclear receptor subfamily 0 group B member 1)
- NR0B2 (nuclear receptor subfamily 0 group B member 2)
- NR3C1 (nuclear receptor subfamily 3 group C member 1)
- NRG1 (neuregulin 1)
- PSMD10 (proteasome 26S subunit, non-ATPase 10)
- PTPRC (protein tyrosine phosphatase receptor type C)
- TAPBPL (TAP binding protein like)
- TBC1D1 (TBC1 domain family member 1)
- TBX10 (T-box transcription factor 10)
- TM4SF1 (transmembrane 4 L six family member 1)
- TUBB6 (tubulin beta 6 class V)
- XBP1 (X-box binding protein 1)
- ZNF10 (zinc finger protein 10)
- ZNF586 (zinc finger protein 586)
